# DD-12-RF07_0.01uM

Organism: Homo sapiens
Source: Harmonizome dataset NIBR DRUG-seq U2OS MoA Box Gene Expression Profiles
Set type: drug perturbation
Association: gene-drug perturbation associations by differential expression of gene following drug perturbation
Measurement: gene expression by RNA-seq

Dose=0.01uM, Ivacaftor, CFTR Channel Activators targeting CFTR (Novartis, 16220172)

Increased expression (7):
- PPDPF (pancreatic progenitor cell differentiation and proliferation factor)
- RPL31 (ribosomal protein L31)
- GAPDH (glyceraldehyde-3-phosphate dehydrogenase)
- RHOG (ras homolog family member G)
- PGP (phosphoglycolate phosphatase)
- PRRX2 (paired related homeobox 2)
- LSM7 (LSM7 homolog, U6 small nuclear RNA and mRNA degradation associated)

Decreased expression (7):
- RPS12 (ribosomal protein S12)
- ATP6AP1 (ATPase H+ transporting accessory protein 1)
- RFXANK (regulatory factor X associated ankyrin containing protein)
- TMED10 (transmembrane p24 trafficking protein 10)
- LGMN (legumain)
- PLOD1 (procollagen-lysine,2-oxoglutarate 5-dioxygenase 1)
- PRIM2 (DNA primase subunit 2)

Link: https://pubchem.ncbi.nlm.nih.gov/compound/16220172
